Ferulic acid_Hs 766T
Homo sapiens, Harmonizome dataset Tahoe Therapeutics Tahoe 100M Perturbation Atlas

Ferulic acid perturbation in Hs 766T cell line (Tahoe Therapeutics)

Set type: drug perturbation
Association: gene-drug perturbation associations by differential expression of gene following drug perturbation
Measurement: gene expression by RNA-seq

Increased expression (100):
FLNB PLEC NDRG1 TRIO MYH9 PODXL MEF2A CEMIP KRT6A PRELID2 CUL4B BHLHE40 SMAD3 MSN FLNA TGM2 KIAA1217 GRB10 MTSS1 NCOR2 ESYT2 HSPG2 NAV2 SLC6A6 MYOF
MACF1 EFHD2 BLCAP LOC112694756 SLCO4A1 ADAMTS16 RAI14 CEP250 ATXN1 DDX17 DHRS3 ANLN EEF2 GPRC5A CD44 MEGF6 ASAP2 EHBP1L1 PDK3 RICTOR ARRDC3 APLP2 TNIP1 LMNA PARP4
HIVEP3 HSP90B1 RIN2 ST3GAL6 SH3PXD2A NUMA1 ARHGEF10 LAMA5 EZR ANXA1 ANKH ANXA2 EMP1 RASA3 MBNL2 PGK1 CALR KRT14 SUN1 ITGA3 ZMIZ1 NFATC2 RALGDS ERGIC1 KIF16B
ASPH MCL1 LOXL2 VEGFA TPM3 ITGA2 EPHA2 ZNF292 DOCK5 AMOTL1 IL1RAPL1 DIDO1 SLC2A1 MYO10 SHB PTPRF RBFOX2 KRT17 YEATS2 RAD51B PDLIM1 RPL3 PLEKHG5 SLC45A4 TENM4

Decreased expression (100):
TIMP3 CD55 TPT1 ALCAM RPS24 IFIT2 ZC3HAV1 POTEF RASAL2 GNAS RPS25 S100A11 RIGI SAMD9 RAP1B RPS21 HSP90AA1 ATP1B1 SP100 RPL34 IFIT3 YWHAB GNB1 PDLIM5 PITPNB
ERC2 RABGEF1 RBM39 IFI27 PTMA DPYD PARP14 RPLP0 RPS6 TXNRD1 CAPZA1 ASH1L RTN4 ZSWIM6 RPL35A UBE2V1 RPLP2 PDE4D IFI44L LDHA STAT1 ZNFX1 GAPDH TAX1BP1 RIOK3
RPL27A MX2 EXOC6B ARPC5 ITPRIPL2 ARID4B HSPA5 THBD FRMD4B VDAC1 DEK RAB7A ANKRD17 DSG2 NT5C2 WNT2B IFI6 IQCJ-SCHIP1 S100A10 EXT1 WASF2 RPS19 SPINK5 KIF5B WARS1
TBC1D8 FTL RPL12 ACTG1 KISS1 EIF2AK2 JMJD1C TKT MCU CDK17 LY6E RPL31 HLA-E CSE1L ZMYND8 HSPA9 PALLD IGFBP4 CSTB NAP1L1 CCND1 SH3BGRL3 DKK1 B2M RPS14
